Organism: Homo sapiens
Source: Harmonizome dataset NIBR DRUG-seq U2OS MoA Box Gene Expression Profiles
Set type: drug perturbation
Association: gene-drug perturbation associations by differential expression of gene following drug perturbation
Measurement: gene expression by RNA-seq

Increased expression (4):
CDC20, LSM7, TXNDC17, DDTL

Gene list: AC-79-CQ25_0.1uM
Dose=0.1uM, 1-(1-Acetylpyrazol-3-yl)-6,6-dimethyl-3-methylsulfanyl-5,7-dihydro-2-benzothiophen-4-one targeting GABRA5 (Novartis, 2820113)
Link: https://pubchem.ncbi.nlm.nih.gov/compound/2820113
